Set: GSE190157_0_v_2_bleomycin_mouse
Species: Mus musculus (genes given as human orthologs)
Database: Harmonizome dataset RummaGEO Drug Perturbation Signatures
Description: primary at2 p300 knockout negative control pbs murine atii cells vs primary at2 p300 knockout pbs murine atii cells (RummaGEO, )
Study: GSE190157
Link: https://rummageo.com/term-search?q=GSE190157
Set type: drug perturbation
Association: gene-drug perturbation associations by differential expression of gene following drug perturbation
Measurement: gene expression by RNA-seq

Decreased expression (10):
CD8B CYP26B1 EPOR FKBP9 IER5L METTL25 PC PCDHA5 PLS3 PREX1
